# Elucidate Function Rorc Rorgamma GSE74981 4

Organism: Homo sapiens
Source: Enrichr library RNAseq Automatic GEO Signatures Human
Set type: genes differentially expressed between conditions of a GEO RNA-seq study

Up-regulated or higher (250):
ABCA1, ACAT1, ACO1, ACTB, ACTN1, ACTN4, ACTR3, ADAM10, ADAM9, ADGRE5, AFAP1, AGRN, AHR, ALCAM, ANXA1, ANXA2, ANXA3, ANXA5, AP1M1, AP2B1, APLP2, ARF1, ARHGAP21, ARHGAP29, ARHGEF18,
ASXL1, ATP1B1, B2M, BCL2L1, BIRC2, BMAL2, BNIP3, C12orf75, CALR, CALU, CAP1, CAPN2, CAST, CAV2, CAVIN1, CCN1, CD151, CD2AP, CD44, CD55, CD59, CDC27, CDC42BPA, CEP170, CEP250,
CKAP4, CLIC1, CLIC4, CNN2, CNP, COL5A1, COL8A1, COLGALT1, CORO1C, COTL1, CPNE1, CPOX, CRIM1, CTNNAL1, DCBLD2, DDAH1, DKK1, DNAJB6, DNMBP, DPP9, DVL1, ECE1, ECI2, EIF3F, ENC1,
ENO1, EPG5, EPHA2, EPHB2, ERO1A, EVI5, EXT1, F2RL1, FAT1, FERMT2, FKBP1A, FLII, FLNA, FLNB, FLOT1, FNBP1, FNDC3B, FOSL2, FRMD6, FTL, GALNT10, GALNT2, GAS6, GBE1, GCNT2,
GLS, GNAI2, GOLM1, GPRC5A, GPX4, HLA-A, HMGA1, HPCAL1, HSPG2, HYI, IKBIP, IL6ST, ITGA3, ITGA6, ITGB1, ITGB4, ITPR3, ITPRID2, JPT1, KCTD20, KIFC3, KLF6, KLHDC3, KRT7, KTN1,
LAMC1, LASP1, LBR, LDHA, LGALS1, LGALS3BP, LIMA1, LIMCH1, LMNA, LMO7, LOXL2, LRRC8A, MAP4, MAP4K4, MAP7D1, MAPK14, MET, MGAT2, MICAL2, MPRIP, MRPS10, MSN, MTCH1, MXRA7, MYH9,
MYLK, MYO1C, MYOF, NCEH1, NEDD4L, NEK6, NFE2L3, NIBAN2, NIPAL3, NMT2, NNT, NR3C1, NRP1, NT5E, PALS1, PAM, PAPSS2, PDLIM5, PDZD8, PEA15, PFN1, PHLDA1, PINK1, PKN1, PLEC,
PLIN3, PLP2, PLS3, PLXNA1, PMP22, PODXL, POGLUT3, PPP1R18, PPP2R5D, PRCP, PRKCA, PRNP, PRSS23, PSMD2, PTPN14, PTPRJ, PTTG1IP, PVR, PXDN, PYGB, PYGL, QSOX1, RAI14, RBFOX2, RCN1,
RDX, RHOA, RIC8A, RPL7L1, RRBP1, RTN4, SDCBP, SERPINE1, SERPINH1, SH2B3, SH3BGRL3, SHISA5, SLC16A3, SLC2A1, SMS, SMURF2, SPATS2L, SPTAN1, SPTBN1, SRPK1, STAT3, STK10, STK38, TEAD1, TES,
THBS1, TIMP2, TIMP3, TLN1, TMEM123, TMSB10, TNFAIP1, TNFRSF21, TNS3, TPM4, TRIO, TRIP10, TRPC4AP, TUBB, TUBB2A, TUBB6, TXNDC5, TXNRD1, UACA, UGCG, UNC13D, VCL, VIM, WDR1, YAP1

Down-regulated or lower (249):
USP32, RMND5B, WDR59, MED13, WASHC5, ERBB3, EPCAM, CEP15, EPPK1, CHD6, USP8, METRN, MARVELD2, CD164, DNAJC22, NRIP1, PCSK6, TBC1D30, RAB11FIP4, UBL3, APPBP2, EVL, TPT1, SYTL2, ZDHHC21,
EAF1, COX6C, NF2, TPD52, PDZK1, ARFGEF3, CD47, METRNL, KRT8, TFAP2C, DHTKD1, GSE1, TTF2, GAN, KRT18, ESRP2, KITLG, TRPM7, TET2, EML1, ELAPOR1, NRAS, HEATR6, SIDT1, ISOC1,
HSPA1A, PRMT6, SPICE1, SGK3, SLC6A14, SLC4A7, MGAT4A, GSTM3, BCL2, FREM2, SPDEF, TRIM37, CXXC5, PBX1, PIK3R1, NPY1R, ANK3, ABCG1, PPM1D, SLC39A6, ZNF778, MON2, TPD52L1, PATJ, MPP7,
CDH1, ST14, LLGL2, GFRA1, BRWD1, ZBTB37, DUXAP9, BRIP1, BCAS3, NFATC3, BAMBI, AIF1L, PPP4C, DCAF11, SEMA3F, MRPS21, TKFC, PPP2R2C, ATP2C2, PLXDC2, ANGEL1, PTGFRN, SERINC5, MRTFB, ZNF652,
TUBD1, TTC39A, TRPS1, DGKH, SIAH2, CDS1, ABAT, ABCC5, AL589743.1, SLC7A2, SLC37A1, FAM234B, RETREG1, LRATD2, CYB561, PHGDH, RPS2P5, HMGB1, TMEM150C, HENMT1, N4BP2, DHRS2, XBP1, BRCA2, PPM1H,
PLEKHF2, MYB, LEO1, MBNL3, ELOVL7, USP6, SQLE, PRLR, SETDB1, AP4B1, ZMYM2, ZNG1B, AGR2, RPS6KB1, VWA8, CDH3, HSPB8, IGSF3, ZDHHC23, FZD3, ELF1, SELENBP1, NCOA3, PSMD6, RAD51C,
STARD10, ERMP1, CD24, RMND1, CBX5, DGKE, NCAM2, PDK3, ABCA5, LONRF2, STC2, MMP16, AIFM1, MCCC2, ALDH5A1, CSDE1, GRHL2, PIK3R3, CA12, DCP2, RASEF, KYNU, PFDN4, CMTM4, PCF11,
TOB1, STK26, REV3L, AKAP11, EMB, THOC7, KBTBD7, IRX3, SMARCD2, NCOA2, PSD4, HMGN1, MSI2, TYW2, MYO1D, RNF139, SH3BGRL2, C6orf141, IDH2, IGFBP2, IRX5, MREG, HLTF, CREB3L4, TRIM33,
MED13L, HIPK1, PPM1E, CACNG4, EFR3B, DBNDD1, HOOK1, NEBL, TSKU, TSPAN13, H2AJ, MAP7, SYT12, NAPG, MYO5C, ASS1, BCAS2, RAP2C, ATP9A, EEF1A2, MAL2, GPR160, ZFP62, MPZL3, TFF1,
EMP2, STC1, SYDE2, RP11-673C5.1, ATMIN, NPDC1, NHERF1, RNF43, QPRT, TMEM64, PARD6B, PFN2, SLC38A1, KIF16B, DCPH1, SCAF11, RHOB, SKIL, SULF2, NMD3, GREB1, ADGRV1, CDC42BPG, CGN

Study: GSE74981
